# TRIM29

Organism: Homo sapiens
Source: Harmonizome dataset LINCS L1000 CMAP CRISPR Knockout Consensus Signatures
Set type: gene perturbation
Association: gene-gene associations by differential expression of gene A following perturbation of gene B
Measurement: gene expression by L1000 assay

tripartite motif containing 29. The protein encoded by this gene belongs to the TRIM protein family. It has multiple zinc finger motifs and a leucine zipper motif. It has been proposed to form homo- or heterodimers which are involved in nucleic acid binding. Thus, it may act as a transcriptional regulatory factor involved in carcinogenesis and/or differentiation. It may also function in the suppression of radiosensitivity since it is associated with ataxia telangiectasia phenotype. [provided by RefSeq, Jul 2008] (NCBI Entrez Gene Database, 23650)

Increased expression (249):
GNAS, KRT14, PUF60, MAGEA3, XIC, NEAT1, KRT7, HSPA1A, BRD4, DSP, CRYAB, KRT17, PERP, PROM1, PFKL, SLC38A1, PLAAT3, ACTN4, SCGB1D2, KLF6, MAP7, KLF9, EFHD1, ADAMTS5, SCGB2A2,
COL9A2, AMDHD2, NRCAM, ZNF395, RFTN1, KRT16, EZR, EPS8L2, PEG10, MYH9, BHMT2, GADD45A, HMOX1, IGF2R, GAREM1, NDRG1, MAGEA12, CPM, FAM110B, ZNF91, TACSTD2, RRAGC, BMP2, C21orf91, MARCHF6,
LTF, AGAP1, MINK1, SMAD7, PPL, FOXD1, KRT19, MBL2, PFN2, PXDC1, SLC2A6, EXT1, FBN2, PLEKHM1, FNDC3B, SFN, H2BC5, GUCY1A1, ANGPTL4, RORA, POSTN, NCALD, NPC1, RGS16, PI4KA,
MAGEA1, PLIN2, JUNB, DNAJC2, RELB, H2BC12, RRBP1, FTH1, SWAP70, NOTCH1, KLHL24, BBOX1, PKD1P1, KLF13, JUND, GLA, DNAJB2, HSPA2, PLXND1, MYC, BCL3, RBM34, CCN3, CHI3L1, STC2,
P4HA2, TRIB1, IRF7, DNM1L, CREB1, ITPKB, PLBD1, PPP2R5E, HSPA6, H1-2, ANKRD11, PTN, TGFB1, KRT23, PNMA2, NXN, TES, POLG2, SLC2A1, FOLR1, ALDH8A1, TIMM22, LYPD3, PRSS21, STIP1,
SERPINB5, ATF7IP, PRSS8, BLNK, ANKRD12, VNN1, ZIC1, PFKP, KLK5, BOP1, CXCL10, TRIB3, PILRB, KRAS, CPSF1, MCM2, EDN1, BIK, INPPL1, KRT6A, MFSD12, CCNE1, ZFP36, CA12, LY6E,
ALAS1, MAGEA4, TUFT1, CCDC86, ADSL, ABCG1, CBX6, IGSF3, USP25, STK26, RRAGD, UBE2Q1, SERPINB2, FADS3, TLN1, ANGPT1, SNRNP70, SBF1, TAGLN2, DAB2, CTSV, GBA1LP, GOLGA8A, SF3B2, INA,
PPP1R15A, SYNCRIP, SCRIB, MVP, CEBPG, IL17RB, SRRT, ELF4, HSPB1, ARHGEF18, TMEM259, TRIM29, HECA, NCDN, MICAL1, INPP4B, RANGAP1, ARHGEF7, TPBG, VTCN1, ELF5, CSNK1E, SENP6, IER5, HIPK2,
WSB1, MEST, KDM6B, GPI, TRAF3IP2, DAAM2, PON3, ACTN1, SLC3A1, GALNT2, SPATA20, ZSWIM8, USP47, DGKZ, KLF5, HSF1, TICAM1, OSBPL10, TIMP2, DGS2, INHBB, NPIPA1, SPATS2L, ASXL1, OFD1,
PDZD2, SQSTM1, TUBA4A, SNAI2, CTSA, DDAH1, ADRM1, CLIP2, IGLL1, POLR2D, MGRN1, BSG, PTK2B, CDKN1A, MGLL, PGGHG, SLC7A5, TRPS1, AUTS2, S100A11, CDA, PARP8, MARK4, RND3

Decreased expression (250):
GAPDH, DPYSL3, PLA2G2A, HBB, ARID4A, C7, LGALS13, RPS4Y1, SERPINF1, CASP10, CEACAM5, LYZ, USP7, STEAP1, LSM5, NAT1, DES, JPT1, TFF1, ALDH1A3, PRDX2, EIF1AY, TMEM14B, RARRES1, MB,
TSPAN8, OLFM1, CXCL12, CFI, ATP10B, AKAP7, FRZB, SLC44A4, THYN1, KRCC1, TFPI, PLN, SORD, ERLIN2, CETN2, CHRDL1, RARRES2, GSTO1, RDH11, IGF1, LPAR6, CFH, CYP2B6, KDM5D, NR2F2,
TMT1A, SKIC8, DCXR, LY86, MSMB, ACP3, ATRAID, SORBS1, EPHB2, NLGN4X, CSTA, CYP1B1, EAPP, SLC39A8, ADH1B, COXFA4, CDH2, MDK, CADPS2, TFF3, GREB1, LMO2, CCL21, NPY1R, SERPINE2,
GALNT12, SLC35A5, SELENOW, PRKAR2B, THBS1, SPARC, NAAA, WFDC2, DMBT1, PDLIM3, COQ8A, LCN2, CDCA4, DHCR24, NSL1, C1R, CD3D, CD2, TDP1, ABHD10, DHRS3, AMPD1, SELENBP1, TAL1, FBLN1,
DPYD, CAV1, LSM1, ST6GAL1, IFT52, ARL3, RHOT1, CDC42EP4, CPOX, CD93, RNASEH2A, CLCA1, MYH2, SPC25, PLK1, NELL2, TBL1XR1, SLC25A15, PRDX3, ZNF217, HMGB3, RUVBL1, PYCARD, DET1, MFAP4,
HS3ST1, ATG3, COA1, DLK1, GPA33, FCGBP, C3, CDKN1B, MCUB, KRT13, NDN, SERINC5, HADHA, NIPSNAP2, PSIP1, ESR1, POLE2, CAPZA2, RPA3, MBD1, SUB1, CCNA2, TNFSF13B, ALCAM, STOML2,
SKP1, MTUS1, ALOX5, NDUFB5, TNC, COPS4, EEF1A2, CHEK2, PLPBP, NUP37, NUCKS1, DUOX2, H3-3B, GOLM1, GALNT6, NDUFAB1, ELK3, ACAT1, DYRK4, PRPS2, ALDH1A2, PARM1, TMEM38B, ADH1C, NEK2,
ASH2L, L1TD1, RELN, TRIB2, ZNF532, GTF2H5, CD1D, XPO7, CPVL, ECI2, CNOT8, DLGAP5, SPARCL1, PCYOX1L, MRPL58, ATP5PD, WNT5A, COL14A1, RCN2, MAP2K6, MGP, ADIPOQ, CAMLG, LIPT1, RPL39L,
SYBU, GRAMD1C, TTC19, KLF10, ADRA2A, ZCCHC24, NCK1, DEFA6, OIP5, GIMAP4, TCIM, CDKN2C, RMI1, RPS17, PRKCA, ELOVL6, LST1, MSLN, PSPH, PCOLCE, PHLDA1, B3GNT1, TSPAN7, RLIG1, KCTD3,
LGALS3BP, PSME1, ASF1A, MYL2, SELENOP, AOC3, COQ2, COQ9, ATP1A2, MRPS16, ITGB3BP, SDHD, EFEMP1, ALDH9A1, TM7SF2, UQCRC2, SIVA1, HSDL2, RPP40, VAMP5, BEX3, R3HDM2, ANXA2, FAM171A1, DYNLT3

Link: https://ncbi.nlm.nih.gov/gene/23650
